Gene list: Ligustrazine_SW 1088
Species: Homo sapiens
Database: Harmonizome dataset Tahoe Therapeutics Tahoe 100M Perturbation Atlas
Description: Ligustrazine perturbation in SW 1088 cell line (Tahoe Therapeutics)
Set type: drug perturbation
Association: gene-drug perturbation associations by differential expression of gene following drug perturbation
Measurement: gene expression by RNA-seq

Increased expression (100):
- MT2A (metallothionein 2A)
- TFPI2 (tissue factor pathway inhibitor 2)
- COL6A3 (collagen type VI alpha 3 chain)
- TOP2A (DNA topoisomerase II alpha)
- PTPN12 (protein tyrosine phosphatase non-receptor type 12)
- NAV2 (neuron navigator 2)
- MYH9 (myosin heavy chain 9)
- CXCL8 (C-X-C motif chemokine ligand 8)
- ANLN (anillin, actin binding protein)
- NAMPT (nicotinamide phosphoribosyltransferase)
- KMT2E (lysine methyltransferase 2E (inactive))
- FMNL2 (formin like 2)
- HSP90AA1 (heat shock protein 90 alpha family class A member 1)
- FLNA (filamin A)
- MKI67 (marker of proliferation Ki-67)
- ARRDC3 (arrestin domain containing 3)
- HMMR (hyaluronan mediated motility receptor)
- ARL6IP1 (ARL6 interacting reticulophagy regulator 1)
- ANXA2 (annexin A2)
- LAMC1 (laminin subunit gamma 1)
- HUWE1 (HECT, UBA and WWE domain containing E3 ubiquitin protein ligase 1)
- FAM13A (family with sequence similarity 13 member A)
- BIRC3 (baculoviral IAP repeat containing 3)
- METTL15 (methyltransferase 15, mitochondrial 12S rRNA N4-cytidine)
- RBMS3 (RNA binding motif single stranded interacting protein 3)
- CALM2 (calmodulin 2)
- MORC3 (MORC family CW-type zinc finger 3)
- NF1 (neurofibromin 1)
- COL1A1 (collagen type I alpha 1 chain)
- TENT5A (terminal nucleotidyltransferase 5A)
- HSPD1 (heat shock protein family D (Hsp60) member 1)
- PTBP2 (polypyrimidine tract binding protein 2)
- B2M (beta-2-microglobulin)
- PTMA (prothymosin alpha)
- ZC3HAV1 (zinc finger CCCH-type containing, antiviral 1)
- CKAP2 (cytoskeleton associated protein 2)
- UACA (uveal autoantigen with coiled-coil domains and ankyrin repeats)
- IGFBP7 (insulin like growth factor binding protein 7)
- CDCA2 (cell division cycle associated 2)
- LGALS1 (galectin 1)
- SMC3 (structural maintenance of chromosomes 3)
- KIF2C (kinesin family member 2C)
- DST (dystonin)
- VIM (vimentin)
- ZNF160 (zinc finger protein 160)
- PPP2R5C (protein phosphatase 2 regulatory subunit B'gamma)
- CCDC14 (coiled-coil domain containing 14)
- GCC2 (GRIP and coiled-coil domain containing 2)
- GRB10 (growth factor receptor bound protein 10)
- ELL (elongation factor for RNA polymerase II)
- DNAJC5 (DnaJ heat shock protein family (Hsp40) member C5)
- ETS1 (ETS proto-oncogene 1, transcription factor)
- NPM1 (nucleophosmin 1)
- ASAP1 (ArfGAP with SH3 domain, ankyrin repeat and PH domain 1)
- LAMB3 (laminin subunit beta 3)
- COPG1 (coat protein complex I subunit gamma 1)
- HNRNPU (heterogeneous nuclear ribonucleoprotein U)
- LEPROT (leptin receptor overlapping transcript)
- TTC17 (tetratricopeptide repeat domain 17)
- SLMAP (sarcolemma associated protein)
- PITPNC1 (phosphatidylinositol transfer protein cytoplasmic 1)
- TXNIP (thioredoxin interacting protein)
- SYPL1 (synaptophysin like 1)
- SET (SET nuclear proto-oncogene)
- MYL6 (myosin light chain 6)
- COL5A2 (collagen type V alpha 2 chain)
- UQCRB (ubiquinol-cytochrome c reductase binding protein)
- SF3B2 (splicing factor 3b subunit 2)
- TNIP1 (TNFAIP3 interacting protein 1)
- MORF4L1 (mortality factor 4 like 1)
- HECTD4 (HECT domain E3 ubiquitin protein ligase 4)
- IL1R1 (interleukin 1 receptor type 1)
- PUM2 (pumilio RNA binding family member 2)
- NIBAN2 (niban apoptosis regulator 2)
- APLP2 (amyloid beta precursor like protein 2)
- RPS14 (ribosomal protein S14)
- XRN2 (5'-3' exoribonuclease 2)
- WDR26 (WD repeat domain 26)
- ARID4A (AT-rich interaction domain 4A)
- FANCC (FA complementation group C)
- BNIP3L (BCL2 interacting protein 3 like)
- CD44 (CD44 molecule (IN blood group))
- IGFBP6 (insulin like growth factor binding protein 6)
- NR1D2 (nuclear receptor subfamily 1 group D member 2)
- RB1CC1 (RB1 inducible coiled-coil 1)
- ITM2B (integral membrane protein 2B)
- RPLP2 (ribosomal protein lateral stalk subunit P2)
- MACF1 (microtubule actin crosslinking factor 1)
- HP1BP3 (heterochromatin protein 1 binding protein 3)
- FLNB (filamin B)
- RPS2 (ribosomal protein S2)
- TXN2 (thioredoxin 2)
- PTK2 (protein tyrosine kinase 2)
- SGO2 (shugoshin 2)
- TMEM184B (transmembrane protein 184B)
- ETV6 (ETS variant transcription factor 6)
- KIAA1217 (KIAA1217)
- SDK1 (sidekick cell adhesion molecule 1)
- MYOF (myoferlin)
- RPL35A (ribosomal protein L35a)

Decreased expression (100):
- IGFBP3 (insulin like growth factor binding protein 3)
- GAPDH (glyceraldehyde-3-phosphate dehydrogenase)
- TGFBI (transforming growth factor beta induced)
- FN1 (fibronectin 1)
- LOX (lysyl oxidase)
- SEC31A (SEC31 homolog A, COPII component)
- NDRG1 (N-myc downstream regulated 1)
- HSPA5 (heat shock protein family A (Hsp70) member 5)
- TIMP3 (TIMP metallopeptidase inhibitor 3)
- HLA-B (major histocompatibility complex, class I, B)
- SPARC (secreted protein acidic and cysteine rich)
- COL6A2 (collagen type VI alpha 2 chain)
- AKAP12 (A-kinase anchoring protein 12)
- STC1 (stanniocalcin 1)
- HSP90B1 (heat shock protein 90 beta family member 1)
- COL6A1 (collagen type VI alpha 1 chain)
- F3 (coagulation factor III, tissue factor)
- RAI14 (retinoic acid induced 14)
- EXT1 (exostosin glycosyltransferase 1)
- PLOD1 (procollagen-lysine,2-oxoglutarate 5-dioxygenase 1)
- ARF4 (ARF GTPase 4)
- ITGB1 (integrin subunit beta 1)
- AP3B1 (adaptor related protein complex 3 subunit beta 1)
- IL6 (interleukin 6)
- SDC4 (syndecan 4)
- ECE1 (endothelin converting enzyme 1)
- HNRNPC (heterogeneous nuclear ribonucleoprotein C)
- FBXO11 (F-box protein 11)
- CANX (calnexin)
- PRRC1 (proline rich coiled-coil 1)
- CTNNA1 (catenin alpha 1)
- VCL (vinculin)
- RUNX1 (RUNX family transcription factor 1)
- NBEAL1 (neurobeachin like 1)
- SEC24D (SEC24 homolog D, COPII component)
- BIRC6 (baculoviral IAP repeat containing 6)
- UBC (ubiquitin C)
- PLOD2 (procollagen-lysine,2-oxoglutarate 5-dioxygenase 2)
- PDLIM5 (PDZ and LIM domain 5)
- GOLGA4 (golgin A4)
- COG6 (component of oligomeric golgi complex 6)
- ROBO1 (roundabout guidance receptor 1)
- ERO1A (endoplasmic reticulum oxidoreductase 1 alpha)
- UBR5 (ubiquitin protein ligase E3 component n-recognin 5)
- ASCC3 (activating signal cointegrator 1 complex subunit 3)
- ITGA5 (integrin subunit alpha 5)
- CYP1B1 (cytochrome P450 family 1 subfamily B member 1)
- ERRFI1 (ERBB receptor feedback inhibitor 1)
- RTN4 (reticulon 4)
- PDPK1 (3-phosphoinositide dependent protein kinase 1)
- PRSS23 (serine protease 23)
- CLIC4 (CLIC family member 4)
- HLA-C (major histocompatibility complex, class I, C)
- NUMB (NUMB endocytic adaptor protein)
- HMGA2 (high mobility group AT-hook 2)
- UMAD1 (UBAP1-MVB12-associated (UMA) domain containing 1)
- ZFAND3 (zinc finger AN1-type containing 3)
- FAM3C (FAM3 metabolism regulating signaling molecule C)
- CLTC (clathrin heavy chain)
- QKI (QKI, KH domain containing RNA binding)
- TNS3 (tensin 3)
- GLIS3 (GLIS family zinc finger 3)
- CRIM1 (cysteine rich transmembrane BMP regulator 1)
- ZCCHC7 (zinc finger CCHC-type containing 7)
- SERPINE2 (serpin family E member 2)
- PNRC1 (proline rich nuclear receptor coactivator 1)
- HIP1 (huntingtin interacting protein 1)
- SPDYA (speedy/RINGO cell cycle regulator family member A)
- KMT2C (lysine methyltransferase 2C)
- VDAC1 (voltage dependent anion channel 1)
- HDLBP (high density lipoprotein binding protein)
- NFAT5 (nuclear factor of activated T cells 5)
- P4HB (prolyl 4-hydroxylase subunit beta)
- MAP1B (microtubule associated protein 1B)
- GFPT1 (glutamine--fructose-6-phosphate transaminase 1)
- FNDC3A (fibronectin type III domain containing 3A)
- COPB1 (coat protein complex I subunit beta 1)
- EGR1 (early growth response 1)
- SYNPO (synaptopodin)
- WASF2 (WASP family member 2)
- PHLDA1 (pleckstrin homology like domain family A member 1)
- REV3L (REV3 like, DNA directed polymerase zeta catalytic subunit)
- NR3C1 (nuclear receptor subfamily 3 group C member 1)
- MAP4K5 (mitogen-activated protein kinase kinase kinase kinase 5)
- RASAL2 (RAS protein activator like 2)
- CDC50A (cell division cycle 50 P4-ATPase accessory subunit A)
- DKK3 (dickkopf Wnt signaling pathway inhibitor 3)
- RAB2A (RAB2A, member RAS oncogene family)
- SLC38A2 (solute carrier family 38 member 2)
- ARID4B (AT-rich interaction domain 4B)
- TPM1 (tropomyosin 1)
- KAT6B (lysine acetyltransferase 6B)
- CDK13 (cyclin dependent kinase 13)
- P4HA1 (prolyl 4-hydroxylase subunit alpha 1)
- GNB1 (G protein subunit beta 1)
- PTTG1IP (PTTG1 interacting protein)
- NRP1 (neuropilin 1)
- VEGFA (vascular endothelial growth factor A)
- DNAJC3 (DnaJ heat shock protein family (Hsp40) member C3)
- IARS1 (isoleucyl-tRNA synthetase 1)
